# alverine-2273

Organism: Homo sapiens
Source: Harmonizome dataset CMAP Signatures of Differentially Expressed Genes for Small Molecules
Set type: small molecule perturbation
Association: gene-small molecule associations by differential expression of gene following small molecule perturbation
Measurement: gene expression by microarray

Increased expression (99):
- AAGAB (alpha and gamma adaptin binding protein)
- ACACB (acetyl-CoA carboxylase beta)
- ACBD4 (acyl-CoA binding domain containing 4)
- ADAM11 (ADAM metallopeptidase domain 11)
- ADGRG1 (adhesion G protein-coupled receptor G1)
- AHNAK (AHNAK nucleoprotein)
- AKAP1 (A-kinase anchoring protein 1)
- AKT2 (AKT serine/threonine kinase 2)
- C10orf95 (chromosome 10 open reading frame 95)
- C1orf54 (chromosome 1 open reading frame 54)
- CASR (calcium sensing receptor)
- CCDC40 (coiled-coil domain 40 molecular ruler complex subunit)
- CCZ1 (CCZ1 vacuolar protein trafficking and biogenesis associated)
- CD1E (CD1e molecule)
- CLBA1 (clathrin binding box of aftiphilin containing 1)
- COMT (catechol-O-methyltransferase)
- CPNE7 (copine 7)
- CREM (cAMP responsive element modulator)
- CSTF2T (cleavage stimulation factor subunit 2 tau variant)
- DCSTAMP (dendrocyte expressed seven transmembrane protein)
- DGCR5 (DiGeorge syndrome critical region gene 5)
- DKFZP434C153
- DNAJB5 (DnaJ heat shock protein family (Hsp40) member B5)
- DNAJC4 (DnaJ heat shock protein family (Hsp40) member C4)
- DNMT3A (DNA methyltransferase 3 alpha)
- E2F5 (E2F transcription factor 5)
- ECM1 (extracellular matrix protein 1)
- ELL (elongation factor for RNA polymerase II)
- FBXW10B (F-box and WD repeat domain containing 10B)
- FCMR (Fc mu receptor)
- FGF5 (fibroblast growth factor 5)
- GAD1 (glutamate decarboxylase 1)
- GJA4 (gap junction protein alpha 4)
- GLDC (glycine decarboxylase)
- GNPTAB (N-acetylglucosamine-1-phosphate transferase subunits alpha and beta)
- GPLD1 (glycosylphosphatidylinositol specific phospholipase D1)
- GPR37 (G protein-coupled receptor 37)
- GREB1L (GREB1 like retinoic acid receptor coactivator)
- GRM8 (glutamate metabotropic receptor 8)
- HAB1
- HAND1 (heart and neural crest derivatives expressed 1)
- HOXB2 (homeobox B2)
- KCNMB2 (potassium calcium-activated channel subfamily M regulatory beta subunit 2)
- KLHL25 (kelch like family member 25)
- KMT2A (lysine methyltransferase 2A)
- KRT17 (keratin 17)
- LAIR2 (leukocyte associated immunoglobulin like receptor 2)
- LTBP4 (latent transforming growth factor beta binding protein 4)
- MAP4 (microtubule associated protein 4)
- MAPK7 (mitogen-activated protein kinase 7)
- MAPK8 (mitogen-activated protein kinase 8)
- MAPK8IP1 (mitogen-activated protein kinase 8 interacting protein 1)
- MARK4 (microtubule affinity regulating kinase 4)
- MIER2 (MIER family member 2)
- MINDY2 (MINDY lysine 48 deubiquitinase 2)
- MRC2 (mannose receptor C-type 2)
- MVB12B (multivesicular body subunit 12B)
- MXRA8 (matrix remodeling associated 8)
- N4BP2L2-IT2 (N4BPL2 intronic transcript 2)
- NAA80 (N-alpha-acetyltransferase 80, NatH catalytic subunit)
- NEDD4L (NEDD4 like E3 ubiquitin protein ligase)
- OAS3 (2'-5'-oligoadenylate synthetase 3)
- OXCT2 (3-oxoacid CoA-transferase 2)
- PALM (paralemmin)
- PAX1 (paired box 1)
- PAX9 (paired box 9)
- PBXIP1 (PBX homeobox interacting protein 1)
- PGGHG (protein-glucosylgalactosylhydroxylysine glucosidase)
- PKNOX2 (PBX/knotted 1 homeobox 2)
- PSG9 (pregnancy specific beta-1-glycoprotein 9)
- PTCRA (pre T cell antigen receptor alpha)
- PWAR5 (Prader Willi/Angelman region RNA 5)
- REC8 (REC8 meiotic cohesin complex component)
- RYR1 (ryanodine receptor 1)
- SIRT4 (sirtuin 4)
- SLC12A4 (solute carrier family 12 member 4)
- SLC35D1 (solute carrier family 35 member D1)
- SLC6A6 (solute carrier family 6 member 6)
- SNCAIP (synuclein alpha interacting protein)
- SPAG6 (sperm associated antigen 6)
- SPINK5 (serine peptidase inhibitor Kazal type 5)
- SQSTM1 (sequestosome 1)
- TBXA2R (thromboxane A2 receptor)
- TLR2 (toll like receptor 2)
- TMEM63A (transmembrane protein 63A)
- TNFRSF13B (TNF receptor superfamily member 13B)
- TP53I11 (tumor protein p53 inducible protein 11)
- TP63 (tumor protein p63)
- TPMT (thiopurine S-methyltransferase)
- TRIM3 (tripartite motif containing 3)
- TRMO (tRNA methyltransferase O)
- TRMT9B (tRNA methyltransferase 9B (putative))
- TUBA3C (tubulin alpha 3c)
- UGT8 (UDP glycosyltransferase 8)
- YIF1B (Yip1 interacting factor homolog B, membrane trafficking protein)
- ZFPL1 (zinc finger protein like 1)
- ZMIZ2 (zinc finger MIZ-type containing 2)
- ZNF358 (zinc finger protein 358)
- ZSWIM1 (zinc finger SWIM-type containing 1)

Decreased expression (97):
A1CF, ADTRP, BAGE, BFSP1, C11orf21, CAMK4, CCDC186, CDHR2, CES3, CIDEB, CILP, CLSPN, CNKSR1, CNTN1, DAPP1, DBF4B, DGAT1, DNAH17, DNAJA4, DNAJC28, DSPP, DYRK3, EFNA3, ELP6, ERCC4,
FAM76A, FARP2, FKBP5, FLCN, GABRR2, GLS2, GPR176, GPR27, GUSBP3, H2BC17, HIVEP3, HLA-DMA, HOXC10, JPH3, KLHDC8A, KPTN, LINC00597, LINC03124, MAL, MAPK10, MCC, MTCP1, MVD, N4BP3, NEUROD4,
NIPAL2, NPIPB15, OSMR, PGPEP1, PIGN, PIM2, PITX2, PLCB3, PLTP, PPP2R3B, PRR14L, PRRG4, RAB3A, RASSF2, RLN1, RNF2, RPL10L, SAYSD1, SCRN3, SECTM1, SENP7, SLC12A5, SLC5A5, SNTA1, SPRYD7,
STAG3L1, STAG3L4, SUZ12P1, TNFSF9, TRAIP, TRAPPC14, TRMT2B, TRPM4, TYRP1, USP36, VCPIP1, VEGFB, VGF, WDR91, XRCC2, XYLT2, ZFHX2, ZNF652, ZNF665, ZNF675, ZNF76, ZNF862
